# A-VN-1203-2004(H5N1)_Day1-10^3pfu_22074594_GSE33263

Organism: Homo sapiens
Source: Harmonizome dataset GEO Signatures of Differentially Expressed Genes for Viral Infections
Set type: virus perturbation
Association: gene-virus associations by differential expression of gene following viral infection
Measurement: gene expression by microarray

Increased expression (300):
TASP1, ZNF48, PTGIS, TMC4, CLPB, PKDREJ, CNEP1R1, TNP1, IGFBP1, SLC26A7, RNPEPL1, KEL, FGF16, AKAP11, FSD1, BFSP2, CES5A, MAP3K13, TIMM22, TBC1D25, TACR3, LRRC15, IRF2BP2, TOMM70, KCNH3,
MAP7D1, THYN1, SLC12A1, ABCG4, ENAM, AASDH, MAP1LC3A, NDUFA10, NOLC1, MASP2, OPTC, CD1E, SH3BP5, TSNAX, NFE2L3, SCGB2A2, OLA1, ZNF251, CDIPT, MIPEP, SFPQ, SEMA3D, VRK1, PHYHIPL, PLRG1,
STAMBP, SLC7A1, NIBAN2, PROCA1, TCTN2, GBA2, POMC, PLA2G10, NDST1, TLCD3B, PDE6H, NTT, MEAF6, XRCC5, ATF1, FLJ31104, MISFA, NDUFA3, TBC1D7, C3orf38, HSD17B4, TACC1, CDPF1, LAT2, WWC1,
LOC284837, USP47, ZMAT4, PIAS4, MPEG1, SOX13, ZNF778, FAM13C, ZNF620, GPR180, CCDC33, SPON1, ARL6, ARHGEF3-AS1, TRBV5-4, SLC4A9, S100A13, HUS1, RNH1, ZG16, COG2, CD99L2, EVI2B, CA7, KLK4,
TMEM25, KCNA10, OGFOD1, DISP1, RASSF9, SLC25A3P1, PPIE, LMTK1, SLC19A2, MKRN2, ATP6V1G1, TTC38, LOC100507599, NPM1P7, CCT2, LHFPL6, NR1D1, DDX11, SOX12, LOC647323, STYXL1, AGPAT5, ZNF580, ALK, CASTOR3P,
SRRM4, PTBP3, PACSIN1, B4GALNT4, ALKBH6, SRC, ZSCAN29, ATXN7L2, SATL1, MTA1, TRMT2B, SLC44A1, SHOC2, RASGEF1A, HMX3, SERINC2, IGKC, TNC, RUFY2, RTRAF, PNMT, ASCL3, SBNO2, EHMT2, RIOX2,
PREP, TERT, TBX5-AS1, ELMO3, NT5C1B, COL24A1, KLHL7, PINLYP, KRTAP13-1, CCN2, PLIN3, HRH2, COL7A1, ATP2B1, ATOSA, PARP8, TMEM105, SRSF3, GDF9, COL6A1, FLJ33534, TJP1, CDC42EP4, RAB7B, ADGRE1,
DGCR6L, CD80, MED9, UNC119, TNNI1, DMKN, CPA1, DRAP1, AICDA, PNPLA5, DHODH, SH3BGR, GPR143, TRAT1, BTG2, KLRC1, RRH, NIBAN1, TLX1, FHOD1, SUGT1P3, PROK1, ULK3, ERMN, IL6,
SALL1, HHIPL1, KCNN3, ELN, LUZP2, ZBTB7C, NKX2-4, GABBR1, BUB1, OR7G2, NDE1, MRPS10, TMEM130, FBXO46, SOX8, MOB2, HM13, STPG4, HRG, SACK1A, TLE1, CIMAP2, FAM114A1, OR2M3, ELK3,
ARSJ, CRH, HYI, HPSE2, DERA, FUT3, LYPD1, SPMIP5, ZDHHC8, GINS3, MTF1, TMEM225, TRNT1, ZC2HC1A, BIVM, TAL2, VPS18, THUMPD2, TMTC1, UNC45A, KIF22, SASH1, APOA4, MYO18B, CHD1,
ADAM11, DLGAP2, KCNA3, PYGO1, B2M, NRL, FBN2, GADD45GIP1, RBM45, CLEC4M, ANKRD40, RHOXF2, RBL1, SLC25A35, ADCY9, SULT2A1, GCN1, BCAR1, HACL2, SNAPC3, EAF1, POLRMT, GALNT8, ANXA2P3, CLEC4E,
MRPS22, CACNA1S, GNG12, PAPSS1, OR52E2, ALDH1A2, AP1AR, MTFMT, CCNB1IP1, PARP6, HDDC3, SMPD1, LOC100996291, NOX3, UPK1A, BAG3, CSPG4, UBXN11, FKBP4, RAPGEF4, OR1L8, PTF1A, ALG5, CD300LD, FGF18

Decreased expression (300):
ADCYAP1R1, SLC25A34, ALPL, DUSP22, ALDH1L2, TP53TG3, LOC646708, DNM1P35, NAT8B, COL1A2, SYTL5, CCT8L2, PTPRQ, MRPS23, RAD52, OR3A1, NOL6, TAS2R60, ANKRD19P, METTL3, OOEP, STARD8, MINAR2, TUBAL3, SULT1C4,
ATP2B4, MYO6, AKAP6, MMP15, SCN3A, PAQR6, LOC221814, PLPP4, LILRA4, SLC1A7, NTPCR, TTK, PLAU, GFER, SLC25A46, ARHGAP24, RFX2, CA5BP1, ACTR6, ANAPC15, PFKFB1, RNF180, TSPY1, MYO1G, EFCAB11,
ARL6IP5, FLJ25715, PRTFDC1, SLIT3, ADRA1A, KCNK5, ZFAND1, KIAA1586, HLA-DOB, MALL, TUBA3E, TEKT1, CMTM3, LZIC, SIGLEC1, PTCD1, MRPL41, STOML2, LOC153684, MAT2B, PIGA, PLN, PCDHA9, SEC23IP, MYO15A,
FGG, MGRN1, GABPB1, TSLIG1, PRUNE2, C3AR1, MAGEB5, GBP4, SDHAF4, DACH2, ALAS2, DPY30, DTX4, H2AC20, SAR1A, PDXP, USF2, PRRC1, DCAF6, TAF7L, NLRP4, CD3G, PLCD1, PNPLA6, SRM,
MAP4, SMN1, MFAP5, FGF23, SLX9, ROMO1, PIGS, DOC2GP, TBK1, WDR20, UQCRB, ANGPTL1, CHRNA9, MGC27345, HEXD, C2orf66, YWHAH-AS1, IGHG1, CASP1, FIZ1, POLD1, GPR88, NUDT16, SLC3A2, CKB,
CHST14, DCAF1, HEATR3, LOC729506, CMTM8, PI4KA, ASIC1, TRMT10A, SPINK5, PCSK9, CCDC102B, KRT86, NPY1R, KAT6A, NR4A1, NCF2, TMED5, GARIN4, FLT3, SNX8, TTC31, LOC340107, SLC22A7, CDYL2, SLCO6A1,
CENPK, CCDC198, ZWILCH, JMJD1C, MOGAT3, ST6GALNAC2, SPTAN1, ZNF335, PADI6, GAA, CYTH4, STOML1, HCFC1R1, ARHGAP8, ZNF181, TMIGD1, CNOT9, TBC1D22B, IFT140, SSBP4, DCXR, HOXC4, GNG4, ZNF804A, MMAB,
COX6A2, FKBP7, PIN4, ARHGEF7, TGS1, LOC100653086, MAGEH1, BIN1, NDUFAF7, ZCCHC24, CSDC2, AFG2B, IFNAR2, ANGPTL3, SLC25A6, EPB41L4A, IL9R, HSPB1, TIMP4, KAT2A, RNF115, CRHR2, SLC25A30, KCTD2, VSTM5,
NUFIP2, SMA4, ERAL1, LOC100128361, SCO2, TRIM52, CPS1, DPF2, LINC00623, FUT1, TET2, ZNF440, CSRNP3, UNC80, FHIP1A, PLEKHG4, TMEM182, RBM4B, OPRPN, PATL2, UNG, TTTY3, TXLNB, AFMID, AP3D1,
NR6A1, PDHX, GKN2, MLKL, MYDGF, FPR3, EML1, C1orf226, DAG1, WDR37, EMX1, P4HTM, NAXD, ZFP3, CRIPT, PRKAR2A, PCBP3, ARMCX1, ARMH3, SORL1, COQ6, NPBWR2, TRIP6, KIAA1549, C1QTNF2,
MIR23AHG, QNG1, TMEM203, SLC28A3, PLAAT1, MERTK, HSPA4L, YWHAG, CPLX2, XKR6, RFX1, PLAAT5, CFAP206, PLOD2, BAALC, RPE, CHMP7, BORCS6, NEUROG3, HOXA6, TRIM6-TRIM34, METTL16, RPL36A, PNN, IRAK4,
PXMP4, TMEM132C, ZNF627, GNB1, PPM1J, NR5A2, BRSK2, SLC33A2, TMEM59L, RFX4, SLC6A7, SOCS4, ADGRF3, KLHL17, MSRB2, FGFRL1, SEM1, COL25A1, CALR, RAI14, EN1, CAPZA3, HSDL1, CNPPD1, CCDC148-AS1

Study: GSE33263
Link: http://www.ncbi.nlm.nih.gov/geo/query/acc.cgi?acc=GSE33263
